# CPC014 PC3 6H-s1042-10.0

Organism: Homo sapiens
Source: Enrichr library LINCS L1000 Chem Pert
Set type: genes differentially expressed after treatment with a drug or compound
Resource: https://clue.io/

Up-regulated or higher (53):
BHMT2 CCDC91 ZNF492 DNTTIP2 AAK1 NPM1 ATP2B1 ZKSCAN4 SRCAP ING1 ST8SIA3 AAGAB IL22RA1 DBH ACVR1B ZNF329 CNOT3 LILRB3 BMP8A PVR PPP2R3B TAF1D TALDO1 STX1A INTS9
RTN3 NPAS1 NRG1 L1CAM ADH5 ALG12 FUBP1 EIF4B INF2 C2CD5 NEU2 TEX10 APOE TAOK2 BCL10 ASS1 NOTCH1 ASRGL1 XK NPRL3 JUN CNOT8 TANC2 IL17RC IFI44L
ITFG2 CRB1 FAM234B

Down-regulated or lower (21):
HSPH1, NMT1, RRP1B, CDC6, CDH4, NRAS, DHRS2, CDKN1A, TMEM267, CCL5, BNC2, XPNPEP1, GATA3, HADHA, COLGALT2, HNRNPH2, SKIC2, ADRB2, MELK, CDT1, ESRRA
